Human CD4+Tlyphocytes 40 years vs 72 years GSE62373 aging:179
Homo sapiens, Enrichr library Aging Perturbations from GEO

Study: GSE62373
Set type: genes differentially expressed between older and younger samples
Resource: http://www.ncbi.nlm.nih.gov/geo/

Up-regulated or higher (193):
TP53I13, TNFAIP3, DEFA1B, KLF6, YWHAZ, HMGN2, NOLC1, HDGFL3, DCAF16, IL2RB, DUSP5, IRF9, NIPSNAP1, HNRNPA3, GBP1, RPS26P11, OSBPL5, LDOC1, FLNA, PRR5L, IL18RAP, CHPT1, RPS12, HLA-DRB1, ORMDL3,
RN7SL1, SPATA20, RPS19, RPL13A, CNN2, KCNT1, LGALS3BP, SOX13, LOC613037, FBXO32, NKG7, DYNLT5, HLA-F, GZMB, CFL1, WSB2, JUNB, GZMA, PNPLA2, ARHGAP45, GZMK, CTSW, GFI1, DPYSL4, STOM,
TAP1, TPT1, KLRD1, GNLY, DEFA4, UBAP2L, KDM5D, HNRNPA1P10, DEFA1, SALL3, B2M, PFN1, DDX49, ISM1, ADTRP, PSTPIP1, CD320, IFNG, CXCR3, BTN3A2, PTGDR, HLA-G, RPL7A, RPS26, FRMPD3,
ELK1, RPS3A, HLA-DRB5, CACNA2D4, LTBP4, MDGA1, TTC16, GBP5, RABAC1, RAB38, RPS4Y2, PGGHG, CD37, MYO1G, FHIT, NFS1, HNRNPA3P1, RPLP2, EIF4ENIF1, PRF1, ACTB, PELO, PTGER2, HCP5, HNRNPA1P33,
MDFIC, ARHGDIA, PTPRCAP, CLDND2, RPL13AP20, FCRL6, KLRG1, DOK2, CRYBG1, TNF, YPEL1, APOBEC3G, CD3E, EOMES, RPS2, GPS2, MIAT, BATF, F2R, KISS1R, RBM3, FHIP2B, EDEM1, MATK, RHOC,
SELENOW, SYT11, GZMH, HDAC11, IGFBP3, RPS4Y1, FGFBP2, EVA1C, TUBA4A, SHISA5, PROK2, ADGRG1, TSHZ2, HLA-H, S1PR5, DEFA3, FBXO6, CD70, ACTN4, PMAIP1, PTPRM, EEF1A1, EGR1, UCKL1, CSMD2,
BCL9L, DUSP10, PRSS23, B3GNT2, ADRB2, CX3CR1, TARP, PPP1R18, IRF1, PLEKHG3, ADGRG5, ZKSCAN2, ORAI1, TCEAL2, CST7, CD8A, RPL4, ADHFE1, ZNF683, DMWD, ARL4C, RNA28S5, LY6E, TTC38, KCTD13,
FAM170B, TRADD, ENC1, DDX43, TMC6, DUSP2, RPA2, NBEAL2, TMEM200A, CBR3, TXNIP, FNTA, MED16, SCGB3A1, CCL5, IL2RG, TGFBR3, MAP4K1

Down-regulated or lower (407):
UVSSA, RNGTT, CCL3, SLC6A12, EPB41L3, PCSK5, PLCG2, RNASE6, GPR160, HPSE, C19orf38, ZNF792, RGS2, SIRPA, MSRB1, RAB33A, PLA2G7, GPAT3, IGSF6, PRAM1, CXXC5, KLRB1, CLEC12A, BRI3, CCZ1B,
HHEX, S100A8, ANPEP, MBNL3, HLA-DPB1, GNA15, FBP1, CD93, NAP1L5, GSTP1, TREM1, DDX17, PUS7, ITGB3BP, IFI30, RBAK, RAB31, SPIN1, HLA-DRB6, IER3, HAVCR2, HLA-DQB1, MFSD1, LTBR, FPR1,
SWAP70, IL13RA1, ZNF185, MGAT4A, PADI4, HBEGF, TMEM154, HES4, PPM1F, IFT74, VCAN, IGFBP7, IKZF3, SCARNA9, ZNF641, CEP85L, ABCA1, ATF6, SPINK2, RPPH1, RCC2, IL1B, FCER1G, DBH, NAPSB,
RBM47, POLR3B, HES1, S1PR3, PNP, ARID4B, UBN2, CD83, CRYBB2, TGFBI, ITIH3, SH2B3, GSTM1, SELPLG, NMT2, CREBBP, BCLAF1, CXorf38, PPFIBP2, MPP1, EFHC2, PYGL, LILRA2, GPR18, DENND6B,
NTPCR, HAPSTR1, CACNA2D3, NOG, SCIMP, RETN, TGFBRAP1, BIRC3, SERPINE2, GPX1, CXCL8, ARL4A, IRAK3, UTS2, PLAAT3, ID2, FAM162A, LIAT1, AIF1, THBS1, HLA-DMB, GNL3L, TLR8, MTARC1, SDHAF3,
CTNNA1, ARAP3, CUEDC1, FUZ, S100A9, ZNF91, IFNGR1, PIK3AP1, LY86, LEPROT, DOCK8, HLA-DMA, PTGDS, DUSP16, SLC22A4, CSF1R, GRN, SLC25A36, CD300C, AQP9, FAM43A, SCARB2, CD36, PLAUR, NOD2,
NCAPD2, IRS2, ZC2HC1A, HNRNPR, CSF3R, F13A1, ERGIC2, NAPSA, DDX6, BAGE5, QPCT, NUFIP2, CD163, SNRPD3, MARCKS, RNASE2, GSTM3, SRFBP1, SLC25A13, CCL3L3, ADM, RIN2, CLEC4A, CATSPER1, TIMP2,
CYP27A1, CTSZ, GPCPD1, COXFA4L3, ZRANB1, SLC31A2, DEFB123, TYROBP, G0S2, MCEMP1, ELOVL4, GRB2, DCUN1D3, CENPK, SLC43A2, RHOQ, LY96, FCGRT, NINJ1, ARAP2, SLC31A1, CMTM8, NT5C3A, FTH1, TNFRSF10A,
LGALS2, FCGR2A, KYNU, IFNGR2, TNFSF13B, MGST2, ACTN1, IFTAP, OLR1, SHTN1, RBM12B, MAFB, AUTS2, CXCL16, GAPT, HK3, OXR1, XIST, SETD9, ANAPC16, HEBP2, JAM3, NUCB2, KLF4, CKAP4,
ZMIZ1, CD3G, S100A12, CD300LF, DERA, MEF2A, EMP1, RRP12, TBC1D9, SLC49A4, LRP3, CFP, ETS2, UBXN2A, GMFB, KCTD12, UBE2E2, MTMR11, IKZF1, TLR1, RSPH3, PLP2, UHMK1, NEU4, HLA-DRA,
SCRN1, MSANTD4, MXD1, COQ2, TRIB1, TBXAS1, SGK3, HLA-A, LST1, CD86, PID1, COX7B, CD302, CCL2, CTBS, CD68, RASD1, TST, CEMIP2, SSH1, CYBRD1, CD14, CEBPD, SFMBT2, RPL34,
NREP, SPATA13, HSPA5, LSM3, S100P, TMEM167A, SKAP2, HSD17B12, ZNF467, CELA1, CFD, RTL6, CCL3L1, HMOX1, ADAP2, CHST13, LYN, TM6SF1, SMAD7, ARL17A, CYBB, TMEM88, OSBPL8, CWC25, CCNB2,
HCK, OSM, CD33, CTSS, TSPAN18, FGL2, CLEC7A, ALDH1A1, ASGR1, CPED1, CPVL, SPI1, VEGFA, PHACTR2, CEBPB, CLEC10A, SORT1, CERT1, CCR1, AP1S2, PLXDC2, SMPD3, BTK, LAMP2, BASP1,
CRISPLD2, GTF2H5, HOXB1, TNFRSF21, CHST15, VENTX, PTPRC, CYP1B1, PEX6, EMILIN2, TAOK1, SLC11A1, RXRA, FGD2, NUP214, SYK, OAF, GASK1B, SLFN5, CCT8, PECAM1, MS4A7, IMPA2, CSTA, PDK4,
YBX3, FAM117B, CNIH4, NAAA, LILRA5, SMCO4, RAB32, TMEM176A, LRRN3, BCL11A, FCGBP, PRMT3, ACP3, SLC2A6, TLK1, ALDH2, TXNDC17, PLBD1, PPP1R15A, TOX2, FES, CENPN, ZNF815P, C5AR1, ARHGAP32,
IFITM3, MS4A6A, ZSWIM6, LAT2, GCA, SCPEP1, NR2C2, CST3, RBP7, FOLR3, NDUFB3, GK5, SP100, RYBP, UGGT1, RPAP2, SLC15A3, SESTD1, NLRP3, FOSB, RPA3, CDA, TUFT1, OSCAR, POLR2J,
PRDX3, FCN1, IRF8, FCER1A, SIGLEC10, LILRA3, CYRIA
